CPC004 MCF7 6H-sib 1893-10.0
Homo sapiens, Enrichr library LINCS L1000 Chem Pert

Set type: genes differentially expressed after treatment with a drug or compound
Resource: https://clue.io/

Up-regulated or higher (39):
- NR1H2 (nuclear receptor subfamily 1 group H member 2)
- ENC1 (ectodermal-neural cortex 1)
- ASAP3 (ArfGAP with SH3 domain, ankyrin repeat and PH domain 3)
- AKT3 (AKT serine/threonine kinase 3)
- GNL3L (G protein nucleolar 3 like)
- PLPBP (pyridoxal phosphate binding protein)
- ADAP2 (ArfGAP with dual PH domains 2)
- FOXC2 (forkhead box C2)
- ATP2B3 (ATPase plasma membrane Ca2+ transporting 3)
- DDB2 (damage specific DNA binding protein 2)
- PRY (PTPN13 like Y-linked)
- DTL (denticleless E3 ubiquitin protein ligase adapter)
- SPACA9 (sperm acrosome associated 9)
- FERMT2 (FERM domain containing kindlin 2)
- TBC1D1 (TBC1 domain family member 1)
- ARL6IP1 (ARL6 interacting reticulophagy regulator 1)
- COMMD8 (COMM domain containing 8)
- UBQLN2 (ubiquilin 2)
- PKP3 (plakophilin 3)
- SH3BP5 (SH3 domain binding protein 5)
- KHDRBS3 (KH RNA binding domain containing, signal transduction associated 3)
- ACSBG1 (acyl-CoA synthetase bubblegum family member 1)
- ARL4A (ARF like GTPase 4A)
- TMEM258 (transmembrane protein 258)
- APOE (apolipoprotein E)
- CDC40 (cell division cycle 40)
- ALOX5AP (arachidonate 5-lipoxygenase activating protein)
- SLC25A46 (solute carrier family 25 member 46)
- KAT7 (lysine acetyltransferase 7)
- LOXL1 (lysyl oxidase like 1)
- AQP7 (aquaporin 7)
- AHR (aryl hydrocarbon receptor)
- CCL17 (C-C motif chemokine ligand 17)
- ABCC5 (ATP binding cassette subfamily C member 5)
- PRPF18 (pre-mRNA processing factor 18)
- ATP2B1 (ATPase plasma membrane Ca2+ transporting 1)
- ELAVL2 (ELAV like RNA binding protein 2)
- STXBP1 (syntaxin binding protein 1)
- DGCR6L (DiGeorge syndrome critical region gene 6 like)

Down-regulated or lower (25):
- LHCGR (luteinizing hormone/choriogonadotropin receptor)
- ASXL2 (ASXL transcriptional regulator 2)
- COPS7B (COP9 signalosome subunit 7B)
- PLK1 (polo like kinase 1)
- IPO7 (importin 7)
- NR4A2 (nuclear receptor subfamily 4 group A member 2)
- EPB41L1 (erythrocyte membrane protein band 4.1 like 1)
- NET1 (neuroepithelial cell transforming 1)
- YRDC (yrdC N6-threonylcarbamoyltransferase domain containing)
- CCDC33 (coiled-coil domain containing 33)
- AHNAK (AHNAK nucleoprotein)
- CUL9 (cullin 9)
- ATF7IP (activating transcription factor 7 interacting protein)
- TMEM230 (transmembrane protein 230)
- WASHC4 (WASH complex subunit 4)
- AKR1C1 (aldo-keto reductase family 1 member C1)
- ELAVL4 (ELAV like RNA binding protein 4)
- HK2 (hexokinase 2)
- APOOL (apolipoprotein O like)
- CLDN18 (claudin 18)
- ATP6V0A1 (ATPase H+ transporting V0 subunit a1)
- CCL18 (C-C motif chemokine ligand 18)
- TES (testin LIM domain protein)
- APMAP (adipocyte plasma membrane associated protein)
- C14orf93 (chromosome 14 open reading frame 93)
